SARS1
Homo sapiens, Harmonizome dataset CM4AI KOLF21J CRISPRi Gene Perturbation Atlas

seryl-tRNA synthetase 1 (NCBI Entrez Gene Database, 6301)

Set type: gene perturbation
Association: gene-gene perturbation associations by differential expression of gene A following perturbation of gene B
Measurement: gene expression by RNA-seq

Increased expression (280):
MIEF2, DIRAS1, PVALB, TNFRSF10C, DHRS2, ABHD1, AMIGO2, GRK5, ABCB1, PXMP4, CD163L1, JAKMIP3, PNMA6A, BGLAP, AIFM3, PCDHGA8, CCDC120, ST8SIA5, FGD3, HS1BP3, ZNF280B, NPIPB2, AOC2, SYNPO, ACHE,
H2BC17, SLC10A4, FASTKD5, CCP110, FOXL2, FOXA2, AKAP6, MEP1B, FAM3D, MYT1L, RETSAT, QRICH2, SLC26A7, OGDHL, SPOCK2, CSRP3, EGFL6, SLC5A1, DHDH, ENPP4, BOLA2B, LASP1, VSTM2B, MKX, GUCY2F,
B3GALT4, GNAT2, SLC3A1, SH3RF2, SHISA7, FOXO3B, CPB1, TRDN, ZNF699, GNG13, LGR6, SERF1B, ALPK2, CCL2, MUC5B, SLC15A1, OLIG1, SULT1A2, COL8A2, UCN2, EFNA1, XKR9, EML3, ASPN, SFXN3,
CORT, NPIPA5, SMPDL3A, CATSPERH, H2AC21, ELAPOR1, UCMA, GPX2, ZNF524, PHF12, HTRA3, NEURL1, SHROOM1, GC, BST1, CATSPERQ, BAALC, VEGFD, CCN6, TMSB15C, LOC107985101, RPS21-DT, SYT15B, DUSP13B, C17orf114,
NPIPB12, MINDY4B, MUCL3, JHY, ITPRID1, CASTOR1, PCARE, STAC2, ASIC1, HLA-DRA, LRIT3, SUMO4, TMEM231, DSCAML1, PEX12, TNFRSF18, LCAT, NAGPA, STAR, TMIE, ACOT6, IZUMO4, TACSTD2, MYH11, GDF6,
GDF3, GDF9, TAS1R1, SAMD14, PP2D1, ID4, OVOL1, C1QTNF3, OAF, ARHGEF38, MC1R, BBS12, ZNF597, NRN1L, VILL, BRDT, SHOX2, SLC13A4, EDN2, DYDC1, HDAC10, PDE2A, KLF9, GOLGA6C, LUC7L,
CCDC158, RPA4, CABP2, PRSS55, ZNF671, CSPG4, LMF2, HSF5, GNG3, OR3A2, DOC2B, DCAF12L1, LRRC36, NCR3LG1, FAM177B, TMED6, DRD3, CD27, RIBC1, LY6G6D, MEIS2, PCSK2, SHANK3, CLEC18A, TEX29,
SLC17A7, GOLGA8H, CCDC170, SLC6A20, VAV1, KLHDC8A, SLC45A1, RNF126, SERPINI2, HLA-DOB, GADD45G, MAOB, PLCL1, RIPPLY2, ARL6, AGAP5, INPP1, GCNT3, NR2F2, TSPEAR, TIE1, SPX, ALG10, KCNK10, OSMR,
TGM3, FRMPD2, SAP25, AHSG, WNT5A, NPC1L1, GPR78, SMCO2, FGF8, FAT4, CNTN2, RDH16, ITGA5, PITX2, BLOC1S3, TEX38, PRDM1, ZNF311, CFAP221, CYP4Z1, CHRM2, NT5E, AK8, PTCD1, SHOX,
AZIN2, MLKL, IL21R, MMP28, SLCO5A1, ITPKA, SYTL5, FBN2, GJB7, MYO1H, TICAM1, MPZ, ATOH7, LSM4, SMC2, SH2D4A, ACTR5, PLAC9, HYLS1, STAG2, PLEKHG4, RGL3, ADHFE1, SLC35A2, ATP10A,
FBXO21, DIP2A, B3GAT1, WSB1, MATN2, GRIPAP1, POGZ, MAP3K11, WDR77, BCAR3, SAMD12, ARHGEF19, EPB41L2, RFNG, ACOT7, KLC4, MRPL48, MECR, PARP1, SEC11C, ENOX2, SCYL1, ENTREP1, ADGRB3, CDR2L,
SERTAD2, GDAP1, MAGI3, NUP155, SNTB1

Decreased expression (187):
ANGEL1, C8orf58, HYDIN, PDGFRL, TSPO, BSPRY, TMEM184C, AGFG2, AMOT, BAIAP2, ALDH1L2, RAB35, NXT2, CAMKK1, SLC66A2, LRRC37B, USP6NL, DDX42, DYRK3, NKD2, ZBED8, KIFAP3, ARFIP2, ATPAF2, LRRTM3,
FLNB, MAPK8IP1, AMACR, UCHL3, ZNF749, PI4K2A, SIK1, RARRES1, IDH1, SLC2A10, DSCAM, ZNF454, GLRA2, PIGP, SH3RF3, ZSCAN25, MTMR6, SLC25A42, HINFP, HYI, GLIS3, PGBD2, STK26, RNF26, PDE1A,
NMNAT3, GBE1, CHRNE, MCOLN1, MED19, STARD5, KIFC3, HTR1D, GPHA2, STX1A, TIGD4, CRYBB1, H2AC8, STPG4, SPDYE10, TLL1, TBC1D10A, FAM234B, ELFN1, ITGB4, KCNN1, NRP1, POLR3C, SLC52A3, BLOC1S6,
EVA1A, ZNF414, PCDH10, TMOD2, PCED1A, FUT4, MFSD1, SNAP91, FKBP14, ZC3H10, RGS14, HSPA8, SORBS3, SPIN2B, ZNF443, KCNMB4, ATP1A1, ARHGAP17, YIPF1, PLRG1, RIC1, ADGRB2, ESRP2, ZNF585A, GABRA3,
MEF2D, ACIN1, CCDC181, SLC19A1, PLEKHH1, ZNF697, FEM1A, LRRC8D, FZD5, GNPTAB, HAGHL, ATN1, MBIP, SIMC1, TVP23A, BRWD1, CENPL, ADAM10, CHMP3, TRIOBP, ABCA5, KIRREL3, TRIB2, PREB, PGBD1,
ENPEP, SMG5, LRCH3, NUDCD2, INTS12, LAMA2, PIP5KL1, PPM1F, IRF1, RHBDL1, SHLD3, EML6, CHDH, HLA-DPB1, ANKRD54, NFKBIZ, IFT46, ICA1L, CHRNB1, PPP3R1, MAP3K15, SLC25A27, REEP2, TMSB15B, ZNF619,
IQANK1, FADS2, ZNF449, TAGLN3, PAFAH2, SLC29A3, ECRG4, TSPAN15, ABLIM2, DGKA, C1R, PDLIM4, LYSMD1, ELL, RERG, CHGA, LRCH2, ZFP1, SP8, RECQL4, STK36, SLC26A6, EMC9, SOS2, BNIP2,
RNLS, RAD21, TMEM94, GFPT1, AGO2, CTPS2, SIGIRR, SLC48A1, STIL, RASSF3, CAP2, PKP4
